Organism: Homo sapiens
Source: Harmonizome dataset Tahoe Therapeutics Tahoe 100M Perturbation Atlas
Set type: drug perturbation
Association: gene-drug perturbation associations by differential expression of gene following drug perturbation
Measurement: gene expression by RNA-seq

Increased expression (100):
ZNF292, NUP58, ATP13A3, KDM3A, EPB41L2, ELL2, ADAM9, NAMPT, DHX15, RNF145, WDR43, UGCG, NCKAP1, ERO1A, YWHAZ, USP3, RAD21, PPP2R2A, ERRFI1, SPAG9, RLF, BTAF1, CDC73, TSC22D2, RBM39,
CDK17, BCLAF1, TRA2A, RAB8B, PUM2, AKAP12, DYRK1A, ABI1, QKI, OGA, HNRNPU, HELZ, RB1CC1, MARCHF6, UBR5, FNBP1L, MXI1, CCNL1, RAD23B, TFG, CD109, CHD1, NEK7, WDR45B, WAC,
GPCPD1, HNRNPD, MEF2A, CASC3, CEP170, PNISR, KMT2E, RBPJ, ETNK1, UBQLN1, MDM2, HIF1A, HAS2, FOXJ3, PPP1CB, RICTOR, SERINC1, KLF6, WSB1, PSMD14, MAP4K5, PALS2, TEX10, SREK1, TFRC,
TRIM33, FUBP1, MIMS1, NUP153, HDAC3, AZIN1, UBE2E1, LCORL, ARGLU1, PRKCI, SIK3, VAPA, CHST11, KLF7, RBM27, BZW1, CCDC50, BRWD3, TIAL1, CTDSPL2, CNOT4, KMT2C, NFKBIZ, ZFAND3, PRP4K

Decreased expression (100):
- GAPDH (glyceraldehyde-3-phosphate dehydrogenase)
- VIM (vimentin)
- EXT1 (exostosin glycosyltransferase 1)
- DTNA (dystrobrevin alpha)
- EFNA5 (ephrin A5)
- PRKG1 (protein kinase cGMP-dependent 1)
- PABPC1 (poly(A) binding protein cytoplasmic 1)
- ASPH (aspartate beta-hydroxylase)
- PKM (pyruvate kinase M1/2)
- TMSB10 (thymosin beta 10)
- ACTG1 (actin gamma 1)
- PTPRG (protein tyrosine phosphatase receptor type G)
- ADAMTS6 (ADAM metallopeptidase with thrombospondin type 1 motif 6)
- SLC8A1 (solute carrier family 8 member A1)
- PHACTR1 (phosphatase and actin regulator 1)
- EEF2 (eukaryotic translation elongation factor 2)
- FTL (ferritin light chain)
- RPS6 (ribosomal protein S6)
- RPS27A (ribosomal protein S27a)
- RUNX1 (RUNX family transcription factor 1)
- HDAC9 (histone deacetylase 9)
- SAMD3 (sterile alpha motif domain containing 3)
- HSP90B1 (heat shock protein 90 beta family member 1)
- ABL2 (ABL proto-oncogene 2, non-receptor tyrosine kinase)
- CDH13 (cadherin 13)
- NAV1 (neuron navigator 1)
- SAMD4A (sterile alpha motif domain containing 4A)
- KIAA1549L (KIAA1549 like)
- KIAA1217 (KIAA1217)
- MT2A (metallothionein 2A)
- RPL23 (ribosomal protein L23)
- PRKCE (protein kinase C epsilon)
- UBC (ubiquitin C)
- RPS8 (ribosomal protein S8)
- INTS6 (integrator complex subunit 6)
- RPS3 (ribosomal protein S3)
- SDCCAG8 (SHH signaling and ciliogenesis regulator SDCCAG8)
- NDRG1 (N-myc downstream regulated 1)
- LDHA (lactate dehydrogenase A)
- HSP90AA1 (heat shock protein 90 alpha family class A member 1)
- AHNAK (AHNAK nucleoprotein)
- NABP1 (nucleic acid binding protein 1)
- USP34 (ubiquitin specific peptidase 34)
- DSCAM (DS cell adhesion molecule)
- CDK6 (cyclin dependent kinase 6)
- SIPA1L3 (signal induced proliferation associated 1 like 3)
- TEAD1 (TEA domain transcription factor 1)
- NALF1 (NALCN channel auxiliary factor 1)
- RBMS3 (RNA binding motif single stranded interacting protein 3)
- HMGA2 (high mobility group AT-hook 2)
- HMGA1 (high mobility group AT-hook 1)
- LOC112694756 (uncharaterized LOC112694756)
- EGR1 (early growth response 1)
- PTPRD (protein tyrosine phosphatase receptor type D)
- PBX3 (PBX homeobox 3)
- P4HB (prolyl 4-hydroxylase subunit beta)
- RPS12 (ribosomal protein S12)
- PLEKHA5 (pleckstrin homology domain containing A5)
- MARCHF4 (membrane associated ring-CH-type finger 4)
- LSAMP (limbic system associated membrane protein)
- RPL5 (ribosomal protein L5)
- NEDD4L (NEDD4 like E3 ubiquitin protein ligase)
- PLOD2 (procollagen-lysine,2-oxoglutarate 5-dioxygenase 2)
- MAPKAP1 (MAPK associated protein 1)
- RPL37A (ribosomal protein L37a)
- AGAP1 (ArfGAP with GTPase domain, ankyrin repeat and PH domain 1)
- ENO1 (enolase 1)
- ANK3 (ankyrin 3)
- FLNA (filamin A)
- RPL31 (ribosomal protein L31)
- LIMCH1 (LIM and calponin homology domains 1)
- MAP3K20 (mitogen-activated protein kinase kinase kinase 20)
- RPL35A (ribosomal protein L35a)
- RPLP1 (ribosomal protein lateral stalk subunit P1)
- ZSWIM6 (zinc finger SWIM-type containing 6)
- CALD1 (caldesmon 1)
- RPL12 (ribosomal protein L12)
- BPTF (bromodomain PHD finger transcription factor)
- MSR1 (macrophage scavenger receptor 1)
- ASAP1 (ArfGAP with SH3 domain, ankyrin repeat and PH domain 1)
- MYO10 (myosin X)
- NAV3 (neuron navigator 3)
- EIF4G3 (eukaryotic translation initiation factor 4 gamma 3)
- ZCCHC7 (zinc finger CCHC-type containing 7)
- RACK1 (receptor for activated C kinase 1)
- RPS13 (ribosomal protein S13)
- LIMS1 (LIM zinc finger domain containing 1)
- NAP1L1 (nucleosome assembly protein 1 like 1)
- AEBP2 (AE binding protein 2)
- ZNF804A (zinc finger protein 804A)
- PCBP2 (poly(rC) binding protein 2)
- SMURF2 (SMAD specific E3 ubiquitin protein ligase 2)
- ADAM32 (ADAM metallopeptidase domain 32)
- POTEF (POTE ankyrin domain family member F)
- IMMP2L (inner mitochondrial membrane peptidase subunit 2)
- RPS19 (ribosomal protein S19)
- GPC6 (glypican 6)
- NCOR2 (nuclear receptor corepressor 2)
- KDM4C (lysine demethylase 4C)
- RPS17 (ribosomal protein S17)

Set: Bosentan (hydrate)_LOX-IMVI
Bosentan (hydrate) perturbation in LOX-IMVI cell line (Tahoe Therapeutics)
